Organism: Homo sapiens
Source: Enrichr library Gene Perturbations from GEO
Set type: genes differentially expressed after knockdown, knockout, mutation or overexpression of the named gene
Resource: http://www.ncbi.nlm.nih.gov/geo/

Up-regulated or higher (245):
GTF2H2, STC2, LOC100507455, PBK, LIG4, CHAC2, AQP3, ARL6, SOCS1, BYSL, EPS8, MIR155HG, UTP20, NUDCD1, MEIS3P1, IL6, CITED1, BHLHE40, CDCP1, SLC3A2, ST6GALNAC3, TGFBR1, NAP1L5, GPR84, SNHG5,
SPAG1, RGS16, APOL4, MAK16, ALDH1A2, CD69, LRG1, SCLY, EPAS1, LIN28B, MRPS12, MAOA, PSAT1, LTA, ARL4A, PTBP3, RFESD, GAL, RHAG, RRAS2, IKZF4, HSPA4L, PAM16, CCL2, TCN1,
AKAP12, PHLDA1, GJA1, SLITRK6, TFAP2E, IGFBP2, OSBPL6, POP1, PLS1, RXFP1, SLC2A14, PLAU, AK4, APOL6, TMX3, HES6, TNFSF12-TNFSF13, CYP1A1, SLC25A32, FST, HBE1, NPW, PRR7, CFH, CFHR1,
RRP9, CPED1, SOWAHC, FGFBP3, DDX21, LOC285812, COL15A1, SPNS1, S100P, KIF21B, TNFAIP6, FKBP4, LOC101927746, UTP15, PTGER3, TUBA4A, CCND2, NLRP2, ID1, IL21R, PIM1, SLC2A3, NCR3, RSAD2, EPDR1,
CISH, INHBA, NEFH, PLD6, G0S2, YES1, TMEM158, ITK, PRF1, SLC7A5, DUSP5, HOMER1, TMEM273, SOCS3, NCR3LG1, THRB, CLEC5A, ALAS1, GPR63, BATF3, LYAR, MAP7D2, IL2RA, SLC5A6, SLC19A2,
LOC100506935, CD80, UPP1, NETO2, TRIB3, GEMIN5, LOC100131262, CCRL2, SOCS2, CH25H, GK3, IL7R, DCUN1D3, CBX6, SLC7A11, PTX3, NCS1, ADAMTS3, SMKR1, SLC16A1, IFRD1, CD320, RAI14, SEPTIN10, TIMP3,
HBEGF, KBTBD8, HPDL, TNFRSF10A, ADM, STRIP2, CHAC1, ANXA3, ZNF593, IGFBP4, NDUFAF4, TNFRSF18, TREML2, PIM2, FJX1, BAG3, CDC23, SLC18B1, MRPS17, ZNF239, TMEM108, NIP7, PRRG1, ODC1, SLC35F3,
LOC100505730, NMU, NDFIP2, IFITM1, CD24, FOSL1, CCR6, POLR3G, IL18RAP, IER3, ARRDC4, KCNK5, STAT4, COL5A2, OSM, MARCHF3, STON1, ANKRD22, CBS, GRAP2, PTS, TNFRSF21, PNPT1, DESI1, FPR2,
CEMIP2, GCLM, CDC25A, PDCD2L, SELENOI, GGT5, TBPL1, PLXNA1, MIIP, SLC38A5, CARNMT1, TRIM16, ADAMTS14, NCF2, SRXN1, IL2RB, GZMB, TIMM44, PTGS2, UBE2S, SOS1, CALB1, NRARP, AMIGO2, EIF5A2,
DDIT4, HBBP1, VLDLR, WT1, TARP, FCGR2A, YRDC, MRTO4, TMEM33, LYRM1, ESF1, CCDC86, FBXO6, IL1RAP, ERFE, STAC, CXCL8, LIF, MYRIP, IL17RB

Down-regulated or lower (355):
ABTB3, ACP5, ACSF2, ACSM3, ACYP2, ADA, ADA2, ADAMDEC1, ADRB2, AGO4, AHSP, AKR1C3, ALDH1A1, ALDH2, ALDH6A1, ANXA5, AOAH, ARMCX1, ASAP2, ATG16L2, ATL1, ATOSA, ATP10D, AZU1, B3GNT7,
BAMBI, BASP1, BEND5, BEX2, BLNK, BMF, BNIP3L, BTG1, BTLA, C1QTNF4, C5, C9orf43, CACNA2D3, CALHM2, CAPG, CARD16, CASP1, CAT, CCDC146, CCDC92, CCNG2, CCR2, CCR5, CD1E, CD2,
CD200, CD302, CD34, CD37, CD74, CD99, CFAP119, CFD, CFP, CLEC11A, CLEC4A, CNRIP1, COL24A1, CPNE2, CPVL, CPXM1, CRBN, CREB3L4, CREBRF, CRIP1, CSF1R, CSF3R, CSRP2, CST3, CTHRC1,
CTSG, CTSO, CTSS, CX3CR1, CXCR4, CYBRD1, CYTL1, DCANP1, DDAH2, DDX60, DEPTOR, DHTKD1, DISC1, DKFZP586I1420, DLK1, DPEP2, DSG2, DTX4, ELANE, ENHO, EPCAM, ERG, ERMAP, ERP27, EVI2A,
FAM171A1, FAM228B, FCGR2B, FCGRT, FCMR, FCN1, FGL2, FLT3, FNBP1L, FOS, FRAT1, FXYD5, FZD2, GABARAP, GABARAPL1, GABRE, GALNT12, GAPT, GAS2L3, GASK1B, GCHFR, GEM, GGTA1P, GIMAP2, GIMAP7,
GKAP1, GLIPR1, GLYR1, GPR146, GPR18, GPR183, GPR34, GRN, H2BC12, H2BC21, HEMGN, HERC5, HLA-B, HLA-DMA, HLA-DMB, HLA-DPA1, HLA-DQA1, HLA-DQB1, HLA-DRA, HLA-DRB1, HLA-DRB5, HOXA5, HSD17B11, ICAM3, IDH2,
IDNK, IFI16, IFI30, IGF1, IGLL1, IGLL3P, IGSF6, IL13RA1, IL6R, IMPA2, IRF8, ITGA6, ITGB2-AS1, ITGB7, ITM2A, ITM2C, JCHAIN, JUP, KCNE5, KCTD12, KIT, KLF4, KLHL24, LGALS3BP, LINC00537,
LINC00926, LOC100133583, LOC100288152, LOC100310756, LOC100505481, LOC100506076, LOC100506966, LOC100509635, LOC100510692, LOC153684, LRMDA, LRRC70, LRRK2, LSP1, LTBP1, LTC4S, LY75, MANBA, MAP4K1, MAP7, MARCHF1, MARCKS, MEIS2, MGLL, MICAL1,
MIS18BP1, MN1, MNDA, MPEG1, MPL, MPND, MS4A6A, MS4A7, MVP, MXD4, MYO15B, MYO18A, NAIP, NAPSB, NCALD, NCF1, NCF1C, NCKAP1L, NEURL1B, NOG, NOL12, NPC2, NREP, NYNRIN, OLR1,
OTULINL, P2RX1, P2RY13, PAN3-AS1, PAQR8, PBX1, PBXIP1, PDCD4, PDCD4-AS1, PECAM1, PELI2, PF4, PKIA, PKIB, PKIG, PLAAT4, PLAC8, PLBD1, PLD4, PLGLB1, PLXDC2, PLXNC1, PNRC1, PPBP, PPP1R3E,
PREX1, PRKAR2B, PROM1, PRTN3, PTGER4, PTPRCAP, QPCT, RAB7B, RABAC1, RAP1GAP2, RBKS, RCAN3, RCSD1, RGS2, RHOBTB1, RIPOR2, RNASE2, RNASE3, RNASE6, RNF135, RTN1, S100A10, S100A12, S100A4, S100A8,
S100A9, SATB1, SCN4B, SECTM1, SELL, SELP, SEMA3C, SEPTIN6, SERPINB1, SERPINB10, SERPINB2, SERPINF1, SERPING1, SERPINI1, SH2D3C, SH3BGRL, SHANK3, SIGLEC10, SIGLEC12, SIGLEC5, SIRPB2, SLA, SLAMF7, SLC46A3, SMIM14,
SMIM24, SORL1, SOX4, SPATA20, SPINK2, SPTA1, SULF2, SYCE2, SYTL1, TAFA2, TBC1D8, TDRD7, TGFBI, TIMP2, TLR1, TLR10, TLR7, TLR8, TMEM187, TMEM52B, TMEM71, TMSB15A, TMT1A, TNFSF13B, TPP1,
TPSAB1, TPSB2, TRANK1, TRAPPC6A, TRIB2, TRIM22, TRIM6-TRIM34, TRIM73, TSPAN32, TSPOAP1, TUBA1A, TXNIP, TYROBP, UBA7, VPREB1, VWA5A, WWC3, YPEL1, YPEL3, YPEL4, YPEL5, ZBED3, ZBED5-AS1, ZC3H12D, ZFP36L2,
ZNF223, ZNF439, ZNF521, ZNF571, ZNF610

Set: FGFR1 mutant human GSE15811 sample 2038
Study: GSE15811
